Gene list: Clofarabine_NCI-H2122
Species: Homo sapiens
Database: Harmonizome dataset Tahoe Therapeutics Tahoe 100M Perturbation Atlas
Description: Clofarabine perturbation in NCI-H2122 cell line (Tahoe Therapeutics)
Set type: drug perturbation
Association: gene-drug perturbation associations by differential expression of gene following drug perturbation
Measurement: gene expression by RNA-seq

Increased expression (100):
- PDE4D (phosphodiesterase 4D)
- ERO1A (endoplasmic reticulum oxidoreductase 1 alpha)
- NPTN (neuroplastin)
- RPS3 (ribosomal protein S3)
- ERRFI1 (ERBB receptor feedback inhibitor 1)
- BACE2 (beta-secretase 2)
- ANXA1 (annexin A1)
- RBM39 (RNA binding motif protein 39)
- PUM2 (pumilio RNA binding family member 2)
- NCKAP1 (NCK associated protein 1)
- TNKS (tankyrase)
- TSC22D2 (TSC22 domain family member 2)
- HDLBP (high density lipoprotein binding protein)
- PTK2 (protein tyrosine kinase 2)
- HELZ (helicase with zinc finger)
- HOOK2 (hook microtubule tethering protein 2)
- CLINT1 (clathrin interactor 1)
- KDM6A (lysine demethylase 6A)
- ARHGAP26 (Rho GTPase activating protein 26)
- KCNMA1 (potassium calcium-activated channel subfamily M alpha 1)
- DSCAM (DS cell adhesion molecule)
- GBE1 (1,4-alpha-glucan branching enzyme 1)
- FAM13A (family with sequence similarity 13 member A)
- PTPN12 (protein tyrosine phosphatase non-receptor type 12)
- CTNNA1 (catenin alpha 1)
- ZC3H15 (zinc finger CCCH-type containing 15)
- IGF1R (insulin like growth factor 1 receptor)
- LRCH3 (leucine rich repeats and calponin homology domain containing 3)
- MYOF (myoferlin)
- GFPT1 (glutamine--fructose-6-phosphate transaminase 1)
- JAK2 (Janus kinase 2)
- PTBP2 (polypyrimidine tract binding protein 2)
- PDPK1 (3-phosphoinositide dependent protein kinase 1)
- WSB1 (WD repeat and SOCS box containing 1)
- HNRNPA1 (heterogeneous nuclear ribonucleoprotein A1)
- NPM1 (nucleophosmin 1)
- CUL3 (cullin 3)
- ELL2 (elongation factor for RNA polymerase II 2)
- HYOU1 (hypoxia up-regulated 1)
- CDCP1 (CUB domain containing protein 1)
- FNDC3B (fibronectin type III domain containing 3B)
- MAP4K5 (mitogen-activated protein kinase kinase kinase kinase 5)
- CNOT2 (CCR4-NOT transcription complex subunit 2)
- FHIP1A (FHF complex subunit HOOK interacting protein 1A)
- IFI44 (interferon induced protein 44)
- RPS6 (ribosomal protein S6)
- TCP11L2 (t-complex 11 like 2)
- TFG (trafficking from ER to golgi regulator)
- ELOF1 (elongation factor 1)
- CPEB3 (cytoplasmic polyadenylation element binding protein 3)
- RPL5 (ribosomal protein L5)
- USP3 (ubiquitin specific peptidase 3)
- RNF19A (ring finger protein 19A, RBR E3 ubiquitin protein ligase)
- HNRNPH1 (heterogeneous nuclear ribonucleoprotein H1)
- MAPK8 (mitogen-activated protein kinase 8)
- HNRNPC (heterogeneous nuclear ribonucleoprotein C)
- TANC1 (tetratricopeptide repeat, ankyrin repeat and coiled-coil containing 1)
- AP3B1 (adaptor related protein complex 3 subunit beta 1)
- CSNK2A2 (casein kinase 2 alpha 2)
- GMDS (GDP-mannose 4,6-dehydratase)
- BTAF1 (B-TFIID TATA-box binding protein associated factor 1)
- TBL1XR1 (TBL1X/Y related 1)
- WAC (WW domain containing adaptor with coiled-coil)
- CAV1 (caveolin 1)
- PTMA (prothymosin alpha)
- NBEAL1 (neurobeachin like 1)
- KDM3A (lysine demethylase 3A)
- GOLGA4 (golgin A4)
- ABL2 (ABL proto-oncogene 2, non-receptor tyrosine kinase)
- RPL37A (ribosomal protein L37a)
- PAFAH1B1 (platelet activating factor acetylhydrolase 1b regulatory subunit 1)
- TXNIP (thioredoxin interacting protein)
- RYBP (RING1 and YY1 binding protein)
- RBFOX2 (RNA binding fox-1 homolog 2)
- PCMTD1 (protein-L-isoaspartate (D-aspartate) O-methyltransferase domain containing 1)
- DNAJC3 (DnaJ heat shock protein family (Hsp40) member C3)
- AVL9 (AVL9 cell migration associated)
- CRIM1 (cysteine rich transmembrane BMP regulator 1)
- HSPA9 (heat shock protein family A (Hsp70) member 9)
- PDE10A (phosphodiesterase 10A)
- ZNF638 (zinc finger protein 638)
- RAB6A (RAB6A, member RAS oncogene family)
- RDX (radixin)
- MGAT5 (alpha-1,6-mannosylglycoprotein 6-beta-N-acetylglucosaminyltransferase)
- STK24 (serine/threonine kinase 24)
- ALCAM (activated leukocyte cell adhesion molecule)
- ARRDC3 (arrestin domain containing 3)
- RBCK1 (RANBP2-type and C3HC4-type zinc finger containing 1)
- ATP2C2 (ATPase secretory pathway Ca2+ transporting 2)
- RPL11 (ribosomal protein L11)
- DCBLD2 (discoidin, CUB and LCCL domain containing 2)
- PRRC2C (proline rich coiled-coil 2C)
- CCNY (cyclin Y)
- FNDC3A (fibronectin type III domain containing 3A)
- DDX17 (DEAD-box helicase 17)
- GPBP1 (GC-rich promoter binding protein 1)
- KLC1 (kinesin light chain 1)
- AFTPH (aftiphilin)
- BHLHE40 (basic helix-loop-helix family member e40)
- OGA (O-GlcNAcase)

Decreased expression (100):
TXNRD1, VIM, PARD3, FN1, STC1, GPC6, LSAMP, KYNU, ZBTB20, RAB10, BRWD1, ENO1, TMSB10, IGF2BP2, SOD2, DOCK4, INHBA, CUX1, TJP1, F3, PATJ, EGR1, MAST4, CHD1, LAMB3,
RICTOR, SMYD3, RERE, MORF4L2, ADAMTS6, SPAG9, FMNL2, TNPO1, PAN3, KRT17, MSN, ARHGEF12, FTL, ARHGAP21, B2M, EXT1, IMMP2L, ACTG1, LPP, EEF2, LDHA, AGAP1, HERC4, HSP90B1, ANXA2,
S100A10, SYNE2, GSK3B, MMAB, BZW1, PITPNC1, AK1, PRKCA, EIF4G2, MED13, VMP1, MYCBP2, NPEPPS, STAU1, CD44, MT2A, ARIH1, ESYT2, IFIT2, SMG1, BBX, BTG1, MCL1, EIF3H, TAX1BP1,
ARF1, GLS2, GAPDH, KDM5B, SMURF1, ADNP, YWHAZ, RRBP1, ASPH, SQSTM1, TMCC1, ZNF609, INTS6, STRN3, DDX60, SOS1, UBR5, MXD1, NFIA, ITGB1, DIAPH1, AKAP12, NCOA3, DGKD, FLNB
